Organism: Homo sapiens
Source: Harmonizome dataset Tahoe Therapeutics Tahoe 100M Perturbation Atlas
Set type: drug perturbation
Association: gene-drug perturbation associations by differential expression of gene following drug perturbation
Measurement: gene expression by RNA-seq

Increased expression (100):
TXNRD1, TM4SF1, GPRC5A, KMT2E, ERRFI1, RTN4, RAI1, EZR, TOP2A, SLC4A7, PABPC1, JMJD1C, TMEM41B, NPM1, CENPF, PRRC2C, RPL35A, PPP2R2A, SPAG9, MKI67, FLNB, ADAM17, CAPRIN2, IGF2BP3, NUP58,
TRIP12, KPNA4, BIRC6, SPRED2, UAP1, TPX2, EEF2, CKAP5, ARL6IP1, KDM3A, MIS18BP1, ZEB1, SRRM2, UBC, KIF5B, ECT2, BIRC2, PTP4A2, PTMA, ATP13A3, HSPA9, RBM39, PHIP, MATR3, TOP1,
HOOK2, SET, RNF145, OGA, CEP170, NIPBL, SBF2, TSC22D2, EIF3A, WDR45B, DENND5A, CAP1, ANLN, ARHGAP29, KMT2C, HNRNPH1, KHDRBS1, UBR5, USP9X, FOXJ3, PUM2, CSNK1A1, TRA2B, RPS6KA3, GARS1,
MCL1, UPP1, SYNCRIP, CKAP2, EIF1, KIF14, RLF, ADAM9, PAFAH1B1, USP34, MAP1LC3B, ESCO1, FUBP1, NCAPD2, QKI, UBE2D3, EIF5B, PGK1, ANGPTL4, ERBIN, PSME4, WAC, DHX15, TNFRSF10D, SLC2A3

Decreased expression (100):
TP63, CD44, CADM2, DST, PSD3, IMMP2L, NFAT5, SEMA3A, GAPDH, DPYD, TMSB10, ZDHHC14, TNS3, GBE1, PARP14, SEMA3C, TSC22D1, WARS1, EHBP1, RASSF8, RNF213, RAD51B, STAT1, PDE10A, EFNA5,
EPHA4, PRELID2, RIGI, DDX60L, CSMD3, IL1RAPL1, HLA-B, CFAP299, EXOC4, PLSCR1, LPP, MT2A, EIF2AK2, HSP90B1, DNER, GNGT1, RPS8, SOD2, TMSB4X, VCL, HDAC9, RUNX1, MYOF, IFI6, RPL23,
EGFR, IFIH1, SP100, FTH1, NPAS2, ZC3HAV1, IFIT2, TTC3, COL5A2, ECE1, CFLAR, RAB27B, DPH6, NR2F1, SERPINE1, IFIT3, OAS3, AGAP1, ZSWIM6, ENO1, BICD1, RPL12, PMP22, CUX1, TGM2,
MT1E, SLC39A10, RACK1, ZBTB38, ANKIB1, DENND1A, RPL35, TANC2, NT5E, SRGAP1, NEK10, SMYD3, TPRG1, INPP4B, DTX3L, MBD5, IFIT1, AEBP2, DNAH14, TMEM123, MYCBP2, GNPDA1, IQCJ-SCHIP1, LOC112694756, RPS19

Gene set: Fulvestrant_MIA PaCa-2
Fulvestrant perturbation in MIA PaCa-2 cell line (Tahoe Therapeutics)
